Organism: Mus musculus
Source: Enrichr library Gene Perturbations from GEO
Set type: genes differentially expressed after knockdown, knockout, mutation or overexpression of the named gene
Resource: http://www.ncbi.nlm.nih.gov/geo/

Up-regulated or higher (378):
Ppid, Osbpl1a, Magea5, Tmem71, Tgif1, Tpk1, Chek1, Mri1, Exog, Smim26, Renbp, Rab30, Snord33, Lrrc49, Kif11, Pcdhb2, Acvr1b, Rcbtb1, Snora75, Pctp, Ptgr1, Cnn2, Timp3, Kcnk5, Psrc1,
Igkv8-30, Cxcl10, Blvrb, Map3k1, Gstk1, Dnajc27, Sesn3, Vmn2r22, Nsf, Nsl1, Gba2, Ccdc15, Zfp874b, Ttk, Abraxas2, Mnd1, 2310061I04Rik, Esx1, Zfand1, Slc43a1, Zbed3, Eral1, Spata6, Cryz, Ndc1,
Surf1, Myo1b, 2810408A11Rik, Cbr3, Xpa, Smc4, Trim59, Snord53, Neil3, Pcdhb4, Pfdn5, Lipa, Ago4, Mrpl45, Chd1l, Rad51b, Rbpms, Arhgap18, Incenp, Ccdc34, Vav3, Eci2, Mapkapk2, Nexn, Katnbl1,
Iftap, Rpain, Angel1, Tma16, Qtrt2, Nme4, Fbxw4, Mir15b, Mir27b, Ncapg2, Eif4a2, Spag5, Tube1, Isg20l2, Mfge8, Des, Utp14a, Tjp2, Hpse, Mgarp, Ccnjl, Pcdhb10, Mrpl19, Zc3h8, Polq,
Pcdhb9, Ppfibp2, Trim23, Zfp580, Wdr31, Mybl2, Ptgr3, Ccdc18, Magohb, Irak3, Plekhf1, Trib3, Mir669a-2, Srxn1, Rad9a, Nde1, Melk, Usp25, Acadm, Ptpn21, Cep72, Nsun6, Trpt1, Rpl22l1, Rnd3,
Nfatc2ip, Srd5a1, Ttc39c, Cdca2, Fam185a, Gins1, Snrnp48, Tlr3, Tfam, Efcab7, Coxfa4l3, Mir19a, Mtfr2, Rida, Zfp740, Cyp39a1, Scml2, Tfdp2, Cntrl, Filip1, Napb, Aldh5a1, Prkd2, Nsun7, Cdc25c,
Zranb3, Trit1, Rpl13a, Cenpu, Bora, Gca, H2az2, Mllt3, Cdc25b, Naalad2, Esco1, Chek2, Kcnab1, Mpp7, Ggct, Cenpi, Wls, Hnrnph3, Kdelr3, Snord115, Mrps27, Cep44, Mir703, C1rb, Ark2c,
Tdg, Ccdc14, Fxyd1, Gemin6, Nemp1, Gsta4, Srbd1, Hycc2, Chpt1, Ap4m1, Nqo1, Rny3, Snord37, Rbm12, Cenpf, E2f6, Rest, Rexo5, Herc6, Glod5, Pkia, Cenpp, Snord116, Prkg1, Eid1,
Klhdc1, Sqor, Mthfd2l, Tamalin, Snord15a, Mirlet7f-1, Bmal1, Cep57, Cenpw, Rabl3, Trmt13, Ifitm3, Pcdhb3, Gpsm2, Hdac9, Anp32b, Platr8, Tmem144, Or9m1b, Foxd1, Plag1, Ccdc77, Sde2, Snord61, Qtman,
Sclt1, Tmem63a, Taf1a, Terf1, Phyhd1, Mrrf, Plek2, Tcf19, Lix1l, Mettl1, Spice1, Ccdc163, Copz2, Rasgef1a, Gas5, Ppy, Soat1, Adat2, Zfas1, 2610008E11Rik, Cenpl, Fbxo5, Wdr17, Snord1b, Ddx19a,
Kif23, Fv1, Snord49a, Cebpg, Zfp946, Efhc2, Slc25a30, Prim1, Impdh2, Msantd2, Rufy1, Snora65, Mdp1, Matn3, Ddx52, Rnf169, Zhx2, Ptgfrn, Saal1, Dnajc18, Gys1, Tuft1, Hhat, Malt1, Krtap9-20,
Sgk1, Decr1, Acadl, Kif2c, Aldh2, Sh3yl1, Arhgef18, Cenpm, Snhg16, Lfng, Ska3, Snora21, Sox11, Echdc1, Pate2, Mettl18, Ift80, Kif14, Snord57, Gar1, Snord32a, Serpina1c, Snhg5, Rgs10, Oard1,
Or10d4b, Yif1b, Ca6, Caap1, Mettl16, Rad54l, D030056L22Rik, Pgbd5, Pcdhb11, Rhebl1, Adgra2, Nfyb, Anxa4, C1ra, Gemin2, Nfil3, Palb2, Cenpa, Cilk1, Mre11a, Rad54b, H2ac4, Tinf2, Cdca5, Txnip,
Pax3, Rdh9, Ccdc71l, Katnal1, Snord68, Kif15, Rbm17, Chka, Pltp, Cenpe, Cd1d1, Sptssa, Parp11, Ttc12, Tbc1d31, Eme1, Mis18a, Rab32, Pfkfb3, Zfp362, Spdl1, Ndc80, Mir18, Ppp1r15a, Cdca7,
Golim4, Snord42b, Auh, Srsf4, Carf, 4632415L05Rik, Depdc1b, Haus5, Cenph, Mir15a, Spats2, Pik3cb, Dzip1, Zswim7, Csrp2, Depdc7, Pms1, Rfc3, Scp2, Rhob, Gm4924, Castor1, Insl6, Usp44, Bex4,
Cep55, Uhrf2, Pask

Down-regulated or lower (222):
Bpnt2, Ncam1, Fmr1, Nptn, Angpt2, Tmem106b, Plaur, Syt7, Mrtfb, Mir218-2, Ccdc116, P4ha3, Greb1l, Ufsp1, Plxna4, Prokr2, Il13ra1, Aebp1, Gpr146, Rbpjl, Ceacam1, Mmgt1, Gchfr, Zfhx2os, Tshr,
Sctr, Galnt5, Grk3, Ngfr, Baalc, Lrrn4, Phykpl, Hmgcs1, Syt1, S100a1, Shisa7, Nsg1, Gas6, Mesd, Klhl13, Entpd7, Atp7a, Arhgap1, Erlin2, Adamtsl2, Scn9a, Vmn1r58, Adcyap1r1, Crip1, Nrp1,
Fam135b, Zcchc12, Mical2, Ppfia2, A230020J21Rik, Tasor, Btg2, Parva, Sc5d, Mrgpre, Gm11149, Polr3g, Ttc13, Chst15, 6030458C11Rik, Ptgs1, Slc44a2, Atp1b1, Id2, Tas2r135, Igsf23, Uqcr11, Cnga3, Lrrc3, Tbx20,
Tlcd3a, Etv1, Ttc28, Slit2, Igfbp5, Igsf21, Slc24a2, Zfp667, Ctla2a, Tafa1, Eif1ad6, Ccnd3, Tmprss7, Elfn1, Map6d1, Slit3, Ptprr, Prr9, Or1p1, Galns, Mpc1, Gm6194, Ap3d1, Itga1, Acad11,
Folr1, Gpr12, Chd9, Slc41a2, Msmo1, Trp53i11, AY036118, Nsdhl, Ppp1r10, Pla2g3, Kiss1r, Dock2, Glp1r, Kcnn3, Myef2l, Tspan18, Garnl3, Chga, Pld4, Ly96, Pi16, Enpp1, B3galnt1, Gpr119, Man1c1,
Pam, Faim2, Slc8a1, Ache, Gabarapl2, Peds1, Hacd4, Htr3b, Slc7a3, Glt8d2, Ltbp3, Gata3os, Mblac2, Mcfd2, Disp2, Flnb, Ssxb9, Chrna3, Fstl4, Sdc3, Adam19, Vamp1, Fkbp14, Lgi1, Mst1,
Pdzd2, Diras2, Plxnd1, Olfml3, Lix1, Edem3, Ssc5d, Cfap221, Sqle, Cplx2, Abca2, Idi1, Tenm4, Btd, Snora3, Mir344, Tanc2, Dbh, Optc, Dusp5, Slc26a2, N4bp2, Nos1, Sez6l2, Inhbe,
P2rx3, Mtx2, Taok1, Gast, Pomgnt2, Cthrc1, Plpp1, Ace, Gm10644, Eogt, Ifngr2, Htr3a, Chgb, Lss, Kcnip3, Mir568, Mrgprf, Bcap31, Cend1, Kmt2c, C1ql1, Adra2b, Cibar2, Tgfb3, Trpc7,
Plxnc1, Ropn1l, Lnpep, Itga2, P3h3, Bace1, Layn, Alg2, Cln5, Lncenc1, Fxyd5, A230006K03Rik, Sec61b, Cntfr, Dlc1, Tmtc1, Mob1b, Nipal2, Gnptab, Fuca2, Tmem214, Npy

Gene list: POU3F3 KD mouse GSE62033 sample 2618
Study: GSE62033
